Gene list: Idoxuridine_SW 1088
Species: Homo sapiens
Database: Harmonizome dataset Tahoe Therapeutics Tahoe 100M Perturbation Atlas
Description: Idoxuridine perturbation in SW 1088 cell line (Tahoe Therapeutics)
Set type: drug perturbation
Association: gene-drug perturbation associations by differential expression of gene following drug perturbation
Measurement: gene expression by RNA-seq

Increased expression (100):
- SPARC (secreted protein acidic and cysteine rich)
- MT2A (metallothionein 2A)
- VIM (vimentin)
- AHNAK (AHNAK nucleoprotein)
- AKAP12 (A-kinase anchoring protein 12)
- DSCAM (DS cell adhesion molecule)
- TPT1 (tumor protein, translationally-controlled 1)
- HSP90AB1 (heat shock protein 90 alpha family class B member 1)
- OGA (O-GlcNAcase)
- FN1 (fibronectin 1)
- HNRNPA2B1 (heterogeneous nuclear ribonucleoprotein A2/B1)
- NPM1 (nucleophosmin 1)
- FMNL2 (formin like 2)
- SMAD3 (SMAD family member 3)
- CD55 (CD55 molecule (Cromer blood group))
- TRIO (trio Rho guanine nucleotide exchange factor)
- MT1X (metallothionein 1X)
- LDHA (lactate dehydrogenase A)
- P4HA1 (prolyl 4-hydroxylase subunit alpha 1)
- DST (dystonin)
- CALU (calumenin)
- ANO6 (anoctamin 6)
- PABPC1 (poly(A) binding protein cytoplasmic 1)
- ITGB1 (integrin subunit beta 1)
- FAT1 (FAT atypical cadherin 1)
- IL6 (interleukin 6)
- PRRC2C (proline rich coiled-coil 2C)
- SDC4 (syndecan 4)
- ATP13A3 (ATPase 13A3)
- EEF2 (eukaryotic translation elongation factor 2)
- PITPNC1 (phosphatidylinositol transfer protein cytoplasmic 1)
- MMAB (metabolism of cobalamin associated B)
- RPS3 (ribosomal protein S3)
- B2M (beta-2-microglobulin)
- UBC (ubiquitin C)
- CTSB (cathepsin B)
- ZFAND3 (zinc finger AN1-type containing 3)
- KDM6A (lysine demethylase 6A)
- ESYT2 (extended synaptotagmin 2)
- PARD3 (par-3 family cell polarity regulator)
- MYL6 (myosin light chain 6)
- EIF1 (eukaryotic translation initiation factor 1)
- RPL23 (ribosomal protein L23)
- PPFIBP1 (PPFIB scaffold protein 1)
- SOD2 (superoxide dismutase 2)
- JAK1 (Janus kinase 1)
- SEPTIN9 (septin 9)
- ZC3HAV1 (zinc finger CCCH-type containing, antiviral 1)
- CTNNA1 (catenin alpha 1)
- PDE4D (phosphodiesterase 4D)
- AGAP1 (ArfGAP with GTPase domain, ankyrin repeat and PH domain 1)
- CAVIN1 (caveolae associated protein 1)
- UBR5 (ubiquitin protein ligase E3 component n-recognin 5)
- PHLDA1 (pleckstrin homology like domain family A member 1)
- ZCCHC7 (zinc finger CCHC-type containing 7)
- RPL36 (ribosomal protein L36)
- ITGA6 (integrin subunit alpha 6)
- STC1 (stanniocalcin 1)
- BRWD3 (bromodomain and WD repeat domain containing 3)
- JARID2 (jumonji and AT-rich interaction domain containing 2)
- EFNA5 (ephrin A5)
- SPTBN1 (spectrin beta, non-erythrocytic 1)
- EIF5AL1 (eukaryotic translation initiation factor 5A like 1)
- NCEH1 (neutral cholesterol ester hydrolase 1)
- SPATS2 (spermatogenesis associated serine rich 2)
- BDP1 (BDP1 general transcription factor IIIB subunit)
- ANKRD17 (ankyrin repeat domain 17)
- RPL11 (ribosomal protein L11)
- HERC4 (HECT and RLD domain containing E3 ubiquitin protein ligase 4)
- RPN2 (ribophorin II)
- PDK3 (pyruvate dehydrogenase kinase 3)
- FBXL20 (F-box and leucine rich repeat protein 20)
- LPP (LIM domain containing preferred translocation partner in lipoma)
- MSI2 (musashi RNA binding protein 2)
- SERPINE1 (serpin family E member 1)
- THRAP3 (thyroid hormone receptor associated protein 3)
- UPF2 (UPF2 regulator of nonsense mediated mRNA decay)
- CSNK1A1 (casein kinase 1 alpha 1)
- WAC (WW domain containing adaptor with coiled-coil)
- KTN1 (kinectin 1)
- ITCH (itchy E3 ubiquitin protein ligase)
- BTAF1 (B-TFIID TATA-box binding protein associated factor 1)
- RPS16 (ribosomal protein S16)
- MSN (moesin)
- RPS5 (ribosomal protein S5)
- SPAG9 (sperm associated antigen 9)
- INHBA (inhibin subunit beta A)
- NCOA3 (nuclear receptor coactivator 3)
- ASPH (aspartate beta-hydroxylase)
- CD2AP (CD2 associated protein)
- APP (amyloid beta precursor protein)
- IGFBP7 (insulin like growth factor binding protein 7)
- ATP2B1 (ATPase plasma membrane Ca2+ transporting 1)
- GPBP1L1 (GC-rich promoter binding protein 1 like 1)
- ZMYM2 (zinc finger MYM-type containing 2)
- RPL31 (ribosomal protein L31)
- RPL3 (ribosomal protein L3)
- EIF3M (eukaryotic translation initiation factor 3 subunit M)
- CAPZB (capping actin protein of muscle Z-line subunit beta)
- WAPL (WAPL cohesin release factor)

Decreased expression (100):
IGFBP3, GAPDH, NDRG1, FTH1, TGFBI, HSPA5, TIMP3, ZNF292, HSP90B1, HYCC1, KMT2E, FAM13A, NRXN3, ITGA3, CAV1, ERO1A, TOP2A, LOX, PDIA6, FUS, CXCL8, TTC3, ZNF395, COL5A1, F3,
MORF4L1, TMEM158, ANKRD37, MEF2A, TPST1, RYBP, PPDPF, RPL28, COPB2, SERPINE2, COL6A1, ITGA5, TIMP2, VEGFA, HOOK2, BHLHE40, LGALS3, TPI1, CDH13, GPBP1, CCDC14, CAPZA2, TBCA, SEC61G, ALKBH5,
VCAN, PKM, COL1A1, SNX13, TGDS, SEC24D, LMAN1, TMSB10, LAMB1, FLNA, VCL, CXXC5, PFKFB4, EIF2AK3, HM13, ANLN, SLTM, ATG7, SEC61A1, CMIP, SKIC3, ERC2, MAP1B, GLG1, RAB7A,
NUCKS1, CDKAL1, PDCD10, RPL36AL, ASCC3, HIP1, SYNPO, SHC1, DDX17, EIF3L, UBN2, P4HB, CSGALNACT2, XPO1, MICAL3, MAP1LC3B, DYRK1A, ID2, ROS1, ACVR1, AZIN1, SEMA5A, TAGLN2, IFNGR2, KLHL5
